# LYVE1

Organism: Homo sapiens
Source: Harmonizome dataset LINCS L1000 CMAP CRISPR Knockout Consensus Signatures
Set type: gene perturbation
Association: gene-gene associations by differential expression of gene A following perturbation of gene B
Measurement: gene expression by L1000 assay

lymphatic vessel endothelial hyaluronan receptor 1. This gene encodes a type I integral membrane glycoprotein. The encoded protein acts as a receptor and binds to both soluble and immobilized hyaluronan. This protein may function in lymphatic hyaluronan transport and have a role in tumor metastasis. [provided by RefSeq, Jul 2008] (NCBI Entrez Gene Database, 10894)

Increased expression (250):
RRAGA, TMSB15A, NMU, RPA3, TXNDC9, RNASE1, ZBTB18, MAD2L1, CKS2, FIS1, CLU, PRDX2, POLE2, EIF1AY, DNAJA3, SELENOP, DCK, LSM2, NFATC3, TSPAN7, CHEK2, TMEM14B, GGH, ASF1A, CYB5A,
FKBP1B, PPA2, TNNT1, TXNL1, COMMD8, NUSAP1, SPTSSA, PLEKHF2, NDUFB6, ATF1, IGFBP5, ADH1C, CDKN3, TMEM106B, NSL1, PTGS2, INSIG1, GSTO1, LPAR1, CPVL, PRIM1, BANK1, PPP2R3C, SNRPG, MSMO1,
KRCC1, RCN2, UGCG, COPS4, THAP12, CDK1, PLIN2, DCXR, HMGB2, TPGS2, MED28, PCP4, ACAT1, BMP4, TSPAN6, COMMD10, ARID4A, EAPP, NEK2, FABP1, RACGAP1, MAT2B, NRGN, RBX1, STOML2,
PRKAR2B, TFPI, GLUL, TMT1A, SEC23A, TSC22D1, SKIC8, METTL5, CNIH1, THYN1, TMEM38B, EPHX1, MAGT1, DMAC2L, MRPL13, ADK, ECI2, PDGFC, TIPRL, GNG10, PSMA2, ADIRF, NR2F2, TUBA1A, C1D,
PRPS2, PCLAF, CLDND1, HPRT1, CST3, RPRD1A, ITGB3BP, CNTNAP2, HMGB3, NIPSNAP2, PBK, RMI1, SERPINF1, NUP37, SNHG32, EPCAM, H2AC25, HADHA, DCTN3, COXFA4, REEP1, ENPP1, SLC26A2, RWDD1, CILP,
VCAM1, DHCR7, SLC26A3, ARL3, POLB, RNF5, METTL18, DPYSL2, HHEX, CGRRF1, CAPZA2, ZNHIT3, LIPT1, PSMA6, GEMIN2, WASHC3, PDCD10, RLIG1, LBR, WFDC2, HBB, NPC2, LSM6, ALCAM, TPRKB,
CDC42EP3, OLFM1, COL4A3, AKR7A2, ACTR10, MOB4, CDS1, PFDN5, ZNF226, MRPS33, CAAP1, TMEM126B, ITGAE, LRRC17, H1-2, CD52, FXYD1, KDM5D, GALNT3, DBF4, ALG5, GINS1, NDUFA3, SLBP, SRP9,
TIMM8B, GUCY1B1, ADD3, OXSM, SORD, CKS1B, STMN1, PTGER4, FAM216A, DLGAP5, GLO1, ATP5MJ, CRLF1, RBM7, RNASE6, TMEM106C, CTSH, PTK2, BEX1, HPF1, CPOX, MRPL48, FAM3C, ZCCHC10, CCL19,
CLGN, FBXO5, PLGRKT, MRPL42, SAR1B, DNASE1L3, TMEM165, TIMM9, C1orf174, VRK1, TRAPPC2L, DLEU1, CETN2, EXPH5, AQP1, FCER1A, MRPL35, VBP1, CENPU, ADI1, DNAJB9, LANCL1, FRG1, CDKN1B, CHN2,
NDUFB5, THY1, CCNB1IP1, SYT1, NDUFV2, HMMR, SLC27A5, CDCA4, UNC50, CLIC2, CEP57, VDAC3, NDUFS4, UFL1, NDUFB1, EIF1B, ENPP4, HSD11B1, ISL1, ZNF124, HMGN4, TMEM14A, ELOVL6, NME5, SAP30

Decreased expression (249):
AKAP8, PDZK1IP1, MAGEA3, CHAC1, SIK1, VNN1, KRT14, POSTN, DNAJB2, MGLL, MVP, KRT17, TCN1, KRT7, COPS7A, MAST4, MX1, BHLHE41, DDX21, PIEZO1, PKD1P1, TRIM29, PGGHG, EPHA2, TFF1,
LCN2, SIRPA, EIF6, HLA-B, RABEP2, LAMB3, S100A11, CXCL5, ZYX, FNDC3B, CTSA, NPIPA1, PRUNE2, HS2ST1, BMP2, DMTF1, AMDHD2, MACF1, MAGEA12, EPS8L2, ZIC1, KLK10, AQP3, MMP7, P3H2,
TGFA, CLTB, TUFT1, RFTN1, HIP1R, IGSF3, PODXL, PIM1, PHIP, KRT16, KRT15, HLA-F, TNIP1, HMOX1, PI3, CRYAB, LAMC2, ARHGEF18, SPATA20, SLC7A5, LIMCH1, GOLGA8A, NCOR2, POU2AF1, MMP3,
CDKN1A, PLXNA1, LYPD3, INAVA, DDX3X, STAT3, KLK11, HSPB8, CRISP3, KCNJ16, MAPKAPK2, CARD10, COL9A2, ZMAT3, IGF2R, PLOD3, RRS1, JAK1, CX3CR1, PXDN, SERPINB5, RRP12, HSPA1A, COL7A1, ZC3H12A,
NPAS2, HLA-C, AIM2, PABPC4, LGALS3BP, MYH9, RUNX3, EEIG1, GSDMB, MCM2, PTHLH, SCGB2A2, ACADVL, TEX10, DHRS2, MAGEA1, HDLBP, SNRNP70, SGK1, DST, POLR3E, MX2, RCAN1, SRRT, XIC,
ACTN4, MICAL1, SCUBE2, IL32, OXTR, TENT5A, MFAP3L, CASP10, ARFGAP3, RBM25, TACC2, TRAF3IP2, PLCB1, JMJD6, AP3D1, TAP1, TCIRG1, PFKFB3, OAS3, STAT1, USP47, WIF1, MALT1, LARP1, CALML3,
SPATS2L, IKBKE, APOL1, IRF7, STUB1, MCOLN1, CDK5RAP3, PLIN3, CHD7, ATF3, TNFRSF1A, NOP2, FMO2, ASS1, TNFAIP3, ARHGAP32, GBP2, CTPS1, FOSB, CD74, PLK3, SHB, HECTD3, TUG1, GRN,
PARP12, SPRR3, LRP4, PLXNB2, PIK3CD, MET, MYRF, S100A7, SPRR2B, TNFRSF10B, ENGASE, ITGA6, GOLGB1, TRAK1, DMXL2, MTCL1, RBMS1, MPDZ, CXCL8, ADGRE5, TAOK3, MAP7D1, NOP56, FOSL1, PRAME,
FHL2, HOMER3, CX3CL1, GALNT2, ZC3H7A, MYO6, MEIS2, PILRB, MZB1, BRD9, LONP1, RBCK1, TRIP6, ATP13A1, DVL3, GOLGA8H, IL15RA, DDRGK1, ATF4, LAMA3, BCL3, TNFRSF21, CTSE, COL6A1, IFI16,
ISG20, RSRC2, NASP, ABCC1, TP63, FTSJ3, LOXL2, MAPK8IP3, CLIP2, ITGA3, PLXND1, TPM2, KIF2C, PMP22, FKBP11, SNHG14, ISG15, YBX3, GSPT1, DPP4, SLC7A1, TSLIG3A, CHST11, TIMP4

Link: https://ncbi.nlm.nih.gov/gene/10894
